Organism: Homo sapiens
Source: Harmonizome dataset Carcinogenome Chemical Perturbation Carcinogenicity Signatures
Set type: small molecule perturbation
Association: gene-small molecule perturbation associations by differential expression of gene following small molecule perturbation
Measurement: gene expression by L1000 assay

Increased expression (23):
GSTZ1, AMDHD2, NR1H2, INPP4B, EPN2, CSK, CXCR4, SFTPB, MYLK, MELK, RPP38, SATB1, MAPKAPK5, MLLT11, ADRB2, GPATCH8, PCBD1, LOC122526780, RPS6KA1, ADGRE5, TIMM22, IKBKE, GADD45A

Decreased expression (24):
- TARBP1 (tRNA guanosine 2 -O-methyltransferase TARBP1)
- CDC20 (cell division cycle 20)
- ST6GALNAC2 (ST6 N-acetylgalactosaminide alpha-2,6-sialyltransferase 2)
- LDHD (lactate dehydrogenase D)
- TM9SF3 (transmembrane 9 superfamily member 3)
- TLR4 (toll like receptor 4)
- OXA1L (OXA1L mitochondrial inner membrane insertase)
- NRIP1 (nuclear receptor interacting protein 1)
- ZNF586 (zinc finger protein 586)
- ITGB1BP1 (integrin subunit beta 1 binding protein 1)
- CDKN1B (cyclin dependent kinase inhibitor 1B)
- GNAS (GNAS complex locus)
- DDIT4 (DNA damage inducible transcript 4)
- HSD17B11 (hydroxysteroid 17-beta dehydrogenase 11)
- TRIB3 (tribbles pseudokinase 3)
- KDM3A (lysine demethylase 3A)
- CHMP4B (charged multivesicular body protein 4B)
- ALDH1A1 (aldehyde dehydrogenase 1 family member A1)
- SLC7A5 (solute carrier family 7 member 5)
- IARS2 (isoleucyl-tRNA synthetase 2, mitochondrial)
- IDH1 (isocitrate dehydrogenase (NADP(+)) 1)
- TSEN2 (tRNA splicing endonuclease subunit 2)
- ISOC1 (isochorismatase domain containing 1)
- FGFR4 (fibroblast growth factor receptor 4)

Set: CRCGN010_HEPG2_24H:A24
hc blue no. 2 1.25 um perturbation at 24 h in HEPG2 (Carcinogenome)
